# STK38 knockdown 96h PC3

Organism: Homo sapiens
Source: Enrichr library L1000 Kinase and GPCR Perturbations
Set type: genes differentially expressed after knockdown, knockout, mutation or overexpression of the named gene
Resource: https://clue.io/

Up-regulated or higher (300):
A4GNT, AAGAB, ABCA4, ACBD4, ACR, ADAM30, ADAMTS7, ADGRD2, ADRA1A, AKAP6, ALX3, ARHGEF15, ARL2BP, ARMC7, ASCL2, ATP1B2, ATP2B3, ATP4B, ATP5PD, AVP, AVPR1A, AZGP1P1, B3GALT5, BET1L, BMP3,
BMP8B, BOK, BORCS6, BPESC1, BRD7P3, BRD8, BSN, C13ORF41, C14ORF56, C19orf73, C5AR2, CACNA1B, CACNA1C, CASR, CAT, CBX8, CCDC57, CCNT1, CDON, CEACAM4, CELF3, CHAT, CHRNE, CHST10, CIDEB,
CLOCK, CLSPN, CNOT1, CNOT6, COL5A3, COL8A2, COPE, COQ8B, CRYBA1, CRYBA2, CRYGB, CYP11B2, DCAF11, DDR1-DT, DGCR8, DIPK2B, DKFZP434C153, DKFZP547G183, DLG4, DMPK, DMWD, DNAJC22, DNM1, DRD1, EDA,
EDRF1, EEF1B2, EEF2, EFNB1, EIF2AK2, ELK4, ELOA2, EPB41L4A, EPHB1, EPHB3, EPHB4, EPN1, EPN3, ERICH1, EXO5, EXT1, F11, FAM120C, FAM163A, FAM186A, FETUB, FKBP6, FMO6P, FOXE1, FUT9,
FZD9, GABARAPL3, GABRQ, GAD2, GCGR, GDF11, GIPR, GJA9, GLRA1, GML, GNAT1, GOLGB1, GPLD1, GPR31, GPR6, GPX5, GRIK3, GRIN1, GRIP1, GRN, GSC2, GUCY1A2, GUCY1B2, GUCY2D, HAO2,
HCN4, HCRT, HMX1, HR44, HRH3, HRH4, HRK, HTR4, ICOSLG, IFNW1, IGSF9B, IKZF2, INPP5K, INSL6, ITGB1, KANK3, KDM4A, KIF24, KIR2DL3, KIR3DL1, KIR3DS1, KLKB1, KRT36, LCOR, LFNG,
LHCGR, LILRB5, LINC00474, LINC02249, LOC100130354, LOC100287387, LOC100507284, LOC257152, LOC284244, LOC92249, LRRN2, LTB4R2, LTK, MAGIX, MAP2K2, MAPKAPK5-AS1, MASP1, MAU2, MC5R, MED22, MED9, MFN2, MLNR, MMP16, MOS,
MRM1, MST1L, MT1G, MTOR, MYO7B, NDST3, NDUFAF5, NGLY1, NPBWR2, NPHP1, NPPC, NR1I2, NR1I3, NR2E1, NR5A1, NRDE2, NTSR2, NUP50, OGFOD2, OPRD1, OR10H2, OR11A1, OR1E1, OR2F2, OR3A1,
OR7A10, OR7A17, OXCT2, PAX3, PCDHB8, PCDHGA11, PDE1B, PDE5A, PDK2, PGLYRP1, PHACTR1, PHEX, PIK3C2G, PIN1P1, PITPNM3, PLA2R1, PNPLA2, POLG, PPP1R13B, PPP6R2, PPY2P, PRKACG, PRR14L, PTH, PTPRB,
PYGO1, RAD54L2, RAVER2, RBM22, RELA, RFPL3S, RIC8B, RLBP1, RMND5A, RNASEL, RNF17, RNF216, RNF40, RNF7, RPL10A, RPL29, RPS6KA6, RTCA, RUSF1, SCTR, SEC14L4, SETD2, SFMBT1, SIGLEC1, SLC12A4,
SLC19A4P, SLC22A13, SLC22A7, SLC2A11, SLC2A4, SLC4A5, SLC9A3, SLCO1A2, SLITRK2, SMARCA2, SMG7-AS1, SP1, SP3P, SPAG5, SPIN2A, SPRED2, SRCAP, SSTR3, ST8SIA3, STK11, TAAR3P, TAS2R13, TBX4, TEX12, THRB,
TK2, TMC7, TMEM59L, TP63, TRHR, TRIM3, TRIM48, TRPM1, TULP2, UBQLN3, USP2, VHL, VILL, VPS39, VPS53, XCR1, ZC3H7B, ZFTRAF1, ZNF205-AS1, ZNF335, ZNF343, ZNF355P, ZNF500, ZNF609, ZXDB

Down-regulated or lower (300):
ABCD4, ACKR2, ACSM1, ACTL7B, ACTR5, ADAM18, ADAM20, ADAM5, ADAMTS20, ADGRE5, ADGRV1, ADRB3, AGFG2, AMELY, ANK1, ANKMY1, ANXA7, AP4S1, APEX1, ARHGAP10, ARHGAP28, ARID3B, ARSB, ASCL1, ATP5F1A,
ATXN2, AURKC, B4GALT7, BLTP3B, BLZF1, BTBD7, BTG4, C3orf18, C3orf36, CARD14, CASP10, CCDC144A, CCDC30, CCHCR1, CCR3, CD28, CDKL1, CDKL2, CDKL3, CEP41, CHRNB3, CLUL1, CNGB3, CNTN5, COG5,
CRYGD, CSF1, CSF2, CST8, CXCR6, CYLC1, CYLC2, CYRIB, DAB1, DCAF1, DGCR11, DIABLO, DLGAP2, DMC1, DNAH3, DNAH7, DNAH9, DNAI2, DNAI7, DNAJB12, DNAJC28, DUSP21, EDA2R, EFCAB6, EFR3B,
EIF3E, EIF4E, EPM2A, EXOG, EYA3, FAM224A, FAM66D, FBXO4, FBXO40, FBXW10B, FGF17, FGF6, FGF7, FOXC2, FTL, GATB, GDNF, GEMIN7, GJD2, GLRA2, GMFB, GNB1L, GNRHR, GP1BA, GP5,
GP6, GPR4, GPR45, GSTT4, GTPBP1, GYPE, H2AP, H4C13, H4C6, HIVEP3, HOXC8, HS3ST3B1, HTR5A, HUNK, ID2B, IFNA6, IGHG1, IGLV6-57, IL12A, IL3, IL36A, IL4, IMPG1, IMPG2, INSRR,
IQSEC3, KCNA10, KCNH6, KCNMB2, KCNV2, KIR3DX1, KLHL7, KLK15, KMT2D, KNL1, KRT38, KRTAP9-9, L2HGDH, LILRA3, LILRP2, LIMS3, LOC100130331, LOC100131298, LOC100287483, LOC51145, LOC57399, LOC644450, LONP1, LRP2BP, LRRC14,
LY6G6E, MAG, MAK, MAP3K19, MAP7D3, MAPK8IP1, MBNL1, MBOAT7, MCMBP, MCPH1, METTL22, MGAT5, MINDY2, MORC1, MRPL44, MSH3, MT2A, NAGA, NCR1, NOS1, NPY6RP, NR6A1, NRF1, NSUN7, NUMB,
OPRM1, OR10C1, OR1A1, OR1D2, OR7E24, PADI1, PAPPA2, PARP11, PART1, PBOV1, PCBD1, PCDHA2, PCDHA5, PCDHB1, PCDHB12, PCDHB6, PDE11A, PDE12, PDE6H, PEPD, PEX16, PF4V1, PHAF1, PHTF1, PHTF2,
PKD1L1-AS1, PLAGL2, PMFBP1, POFUT1, POLR3D, POMP, POU3F4, PPEF2, PPFIA2, PPP4R2, PRAMEF12, PRDM5, PRDM9, PREX2, PRIM2, PRKG2, PRKN, PRORP, PRPF38B, PSORS1C1, PYY, RAB28, RAD54L, RASGRF1, RCVRN,
RFX3, RHEB, RND3, RNLS, RPL13A, RPL7, RPS3A, RUNX2, S100A13, SCAND2P, SCGB1D1, SCN7A, SCNN1G, SEC61G, SEH1L, SENP7, SGSH, SH2D1A, SLC15A1, SLC18A1, SLC1A7, SLC25A13, SLC25A17, SLC25A5, SLC66A1,
SMAGP, SNRNP27, SOX14, SPAM1, ST7L, STK3, STMN3, STT3A, SYDE1, TACR1, TAS2R14, TAS2R8, TBC1D22B, TBR1, TCL6, TCP10L, TEX13B, TGM3, THAP11, TMCO1, TMEM127, TMEM212, TMOD2, TNNI3K, TPI1,
TPT1, TRADD, TRAK2, TRAT1, TRDMT1, TREH, TRMT44, TRPM6, TSPY1, TSR3, TTLL5, TYMS, UBE2D1, UBE2NL, UBTD1, VPS11, ZCCHC4, ZFP37, ZFR2, ZNF155, ZNF440, ZNF442, ZNF639, ZNF79, ZWINT
